CPC006 HT29 24H-chaetocin-0.08
Homo sapiens, Enrichr library LINCS L1000 Chem Pert

Set type: genes differentially expressed after treatment with a drug or compound
Resource: https://clue.io/

Up-regulated or higher (175):
A4GALT, AASS, ACO2, ACTG1, ACTN2, ACTR1A, ADCYAP1, AGO2, AHCYL2, AIMP2, ALOX5AP, ANGPT2, ANKRD12, ANP32A, APMAP, APOB, APOC4, APOE, ARF4, ARF6, ARHGAP28, ARHGEF3, ART1, ASB4, ATP2A3,
ATP2B2, ATP6V0A1, ATP6V1C1, ATPAF2, B3GALT1, BABAM2, BCL7C, BEST2, BET1, BFSP2, BMP3, C11ORF48, C1orf116, CACNA1B, CACNA1D, CALCRL, CALM3, CALU, CAPN10, CAPN11, CASKIN2, CCDC144A, CCKBR, CCL25, CCL5,
CCND2, CD40, CD81, CDH15, CDHR1, CEBPD, CEP68, CEP85, CEP97, CFH, CGGBP1, CLDN7, CLN3, CLU, COPS7B, CSAD, DDX28, DDX31, DECR2, DICER1, DLEC1, DNAH6, DPM2, DR1, DYNC1LI1,
DYRK2, EDEM3, EML3, ENSA, EOLA1, EP300, ERAP1, ERGIC3, ERLIN1, ETV2, FAM168B, FAM182B, FBL, FBXL14, FN1, GADD45A, GAP43, GJB3, GNAQ, GP9, GRM1, GTPBP1, H2BC4, HAX1, HIGD1B,
HIGD2A, HLF, HNF4A, HNF4G, HSP90B1, IFT22, IL17RC, INKA2, INPP5D, INVS, KDM5A, KIAA0753, KNOP1, LAP3, LOC389906, LYRM1, MAP2K2, MAP2K4, MARS1, MBNL2, MEAK7, MEIS3P1, MIA2, MIS18A, MPC2,
MTMR7, NBR1, NCR3, NOL3, NTRK2, ODR4, OSGIN1, OXCT1, P4HA2, PAGR1, PCCB, PCLAF, PLS1, PMM2, POU5F1P4, PPP3CA, PPWD1, PTK2B, QKI, RABL6, RAC2, RAD50, RASGRF1, RFC2, RHO,
RNF34, RSU1, SMC1A, SNHG20, SPAG7, ST3GAL5, SYK, SYNGR3, SZRD1, TAF1A, TAFAZZIN, TCERG1, TCP11L1, TFDP2, THAP1, TLCD3A, TMEM230, TMEM258, TRAPPC11, TRAPPC3, UBE2C, VAMP2, WASF3, ZC3H7B, ZNF287

Down-regulated or lower (189):
ABCC10, ABHD4, ACOT7, ACTL7A, ADAM28, ADD3, ADGRB1, ADK, ADSL, AGGF1, AGK, AKAP6, AKR1C1, AKR7A3, ALCAM, ALDH3A2, ALMS1, ALOX5, AP1S1, AP3S2, APBB2, APC2, APLNR, ARF1, ARHGAP26,
ARPP19, ASAP3, ASMT, ATP2B1, ATP5PF, ATP6V1D, ATXN7L1, BACE2, BAHD1, BBLN, BCL2L1, BLK, BLMH, BRCA1, BUB1B, C11orf58, C2, CACTIN, CALB2, CAP2, CAPRIN2, CCDC7, CCPG1, CD6, CDC14A,
CHRNA3, CHST3, CLIC1, CMPK1, CNKSR2, CNTNAP1, COBLL1, COPB2, CORO7, CPNE3, CREBBP, CROCC, CRYAB, CRYZ, CSF1, CSF2RA, CSNK1A1, CSPG4, CTNNA1, CTNND1, CTTN, CYLC1, DAB1, DACH1, DCAF8,
DDB2, DDIT4, DHX32, DICER1, DMC1, DNAH17, DNAH3, DNAI1, DNAJB1, DOCK9, DOT1L, DPF2, DPP6, DPT, DTNA, EBP, EFCAB14, EFNA5, EPO, EPS8L2, ETV6, EXOSC4, FBLN2, FEV, FGF14,
FMO2, FOLH1, FOXD2, FPGT, FUT6, FUT9, FXYD7, GABBR2, GAR1, GATA3, GINS3, GNA15, GNAI1, GNAO1, GPATCH1, GPX1, GRIA3, HMGCS1, HS6ST1, HTR2C, IHH, INTS9, ISYNA1, ITGA8, JMJD7,
KCNK15, KCTD14, L1CAM, LAMB4, LHFPL6, LRFN4, MAPKBP1, MRPL33, MSH6, NAV2, NCK2, NIPSNAP1, NOS3, NOSIP, NPEPL1, NPRL2, NR2E3, NRAS, NRP1, NUP133, OPRM1, PAICS, PCM1, PHKG2, PLCB3,
PLP1, PLS3, PLXNA1, PLXND1, PPP1R14B, PPP2R5D, PREPL, PRKACA, PSG6, PTGS2, PTPRO, QTGAL, RAB27A, RASA1, RFPL2, RIMS2, RNASEH2A, RPA1, RPL18, RREB1, SLC25A46, SLC26A1, SMNDC1, SOCS2, SOX11,
SPINK2, SRC, TACC2, TALDO1, TANC2, THAP11, TMT1A, TRPM3, VCAN, XYLT2, YRDC, ZDHHC6, ZMYND11, ZNF148
